Silenced gene: LYRM7
Species: Homo sapiens
Database: CM4AI KOLF21J CRISPRi Gene Perturbation Atlas, Harmonizome

Up-regulated genes (250):
NAT16, LPO, RXFP1, PPBP, SIRPD, KLK3, FOXA1, GTF2F2, ACTR10, CAPNS2, LMX1A, ADRB2, GIMAP4, KLRF1, IFITM10, NUP62CL, AVP, PARP10, ETDA, TMEM229A, MYL4, ABCG4, PRMT6, MR1, PYDC1,
SPATA6, UST, SPON2, FOXE3, GBA1, PGBDF, ZBTB1, CATSPERT, CCDC160, DLG2, MS4A6E, FAM153A, NACA2, LGI1, PRRT1B, CELF6, FGD2, GPR52, NFE2L2, MOV10L1, GFI1B, OR13A1, TIMD4, LAMP3, RARB,
MFNG, PNMA8C, CATSPER3, ZFP28, THUMPD2, LAMB4, GATA4, CCDC158, HMX2, VPS37B, C1QTNF9, ISM2, APOBEC4, SOX21, MYT1L, C1orf116, DLX3, CNR2, CXCL16, RFX5, SLC9A5, PTGER1, NHLRC4, TACR2, RSAD2,
HSD17B13, AIFM3, SLC37A2, CCR8, CD22, CEACAM16, SAA4, MUSTN1, TRAF3IP3, CBX8, SPRR2F, CELA3B, LRRN4, KIF12, RNF17, FDXACB1, VN1R1, CEP162, CYP26A1, GLYAT, PLIN4, SLC22A24, C1orf146, USP26, SERPINB8,
CIMIP2B, SGSM2, IL11, IL17C, GALNT1, SUSD2, CIST1, CITED1, OR51I2, RGS11, RELN, TRIP10, CCR9, GARIN6, PRG2, CHRNA10, STRN, SLC25A45, LITAFD, DEFB109B, CLEC2L, PRX, C9orf85, APOA1, OR13G1,
MCHR2, PRR13, MTTP, SMIM31, CRYBG3, ORM2, NHERF4, HPGD, RBBP8NL, GPR61, BAHCC1, CD8A, OR14A16, CHRNB2, P2RY13, EGR1, PANO1, ASB9, TFEC, PCP2, KSR2, EBI3, AWAT2, PSKH2, TNFSF10,
PRDM7, ASIC4, TRHR, FNDC8, ZNF541, MYH15, TMEM275, GDF3, ZNF534, GATA3, PROP1, RTL5, ANKRD7, TMEM156, PMCH, SPATA25, OAZ3, RANBP3L, GSC, RSPH4A, SHANK2, CLDN5, TG, IBSP, CPZ,
SULT2B1, CLEC1A, CASS4, SYS1, OGFOD3, LOC124902436, SMPD3, TMTC3, BTC, IL5RA, C1QL2, DDIAS, ACTL10, ASCL1, NPB, MEX3C, SLC26A4, ZNF205, ACER1, SPDYC, PTGER2, DDC, NXPE1, HHLA1, LRRC38,
DGCR6, TMIE, FADS6, C7, FITM2, ZNF404, COX7A1, MAP1LC3C, NDUFB8, INSYN1, ACY3, RPL27A, DLL4, PKNOX1, PON3, LGALS7B, CARNS1, GPR149, H3-5, LEPROT, POTEI, GOLGA8K, CYP21A2, SLC2A5, SLC8A3,
C19orf85, PROC, CXCL3, CHTF8, CATSPERQ, CRH, SFTPB, SCT, PROZ, HMX1, DCN, TSPAN32, XNDC1N, FBXO39, PAF1, MAPK11, GLYATL3, ABCB11, ZNF598, RGCC, LY96, DUSP29, PSMC5, YY2, F2
